Up-regulated Genes In Striatum Of Pin1 KO HdhQ7 Mice GSE64478
Homo sapiens, Enrichr library HDSigDB Human 2021

Study: GSE64478
Set type: gene signatures collected for Huntington's disease research
Resource: https://www.hdinhd.org/

Genes (11):
APOL2, APOL3, LEP, APOL1, OR2AG2, KCTD19, CALHM1, APOL4, OR2AG1, RFX6, LGALS4
